Set: CPC018 A375 6H-nsc 3852-10.0
Species: Homo sapiens
Database: Enrichr library LINCS L1000 Chem Pert
Set type: genes differentially expressed after treatment with a drug or compound
Resource: https://clue.io/

Up-regulated or higher (91):
- AAK1 (AP2 associated kinase 1)
- ABCA4 (ATP binding cassette subfamily A member 4)
- ACTL7A (actin like 7A)
- ADH5 (alcohol dehydrogenase 5 (class III), chi polypeptide)
- ADRA1A (adrenoceptor alpha 1A)
- AKAP8L (A-kinase anchoring protein 8 like)
- AKAP9 (A-kinase anchoring protein 9)
- ANKRD10 (ankyrin repeat domain 10)
- ANXA4 (annexin A4)
- AP2S1 (adaptor related protein complex 2 subunit sigma 1)
- APC2 (APC regulator of Wnt signaling pathway 2)
- APOE (apolipoprotein E)
- BRD3OS (BRD3 opposite strand)
- BSPRY (B-box and SPRY domain containing)
- C11orf71 (chromosome 11 open reading frame 71)
- CALM3 (calmodulin 3)
- CAPN10 (calpain 10)
- CBLL1 (Cbl proto-oncogene like 1)
- CCDC144A (coiled-coil domain containing 144A)
- CCDC59 (coiled-coil domain containing 59)
- CCKBR (cholecystokinin B receptor)
- CCL25 (C-C motif chemokine ligand 25)
- CEP76 (centrosomal protein 76)
- CFH (complement factor H)
- CPD (carboxypeptidase D)
- CYLD (CYLD lysine 63 deubiquitinase)
- DCAF11 (DDB1 and CUL4 associated factor 11)
- DICER1 (dicer 1, ribonuclease III)
- DR1 (down-regulator of transcription 1)
- DTL (denticleless E3 ubiquitin protein ligase adapter)
- EIF3A (eukaryotic translation initiation factor 3 subunit A)
- ERLIN1 (ER lipid raft associated 1)
- ESR1 (estrogen receptor 1)
- FAM131B (family with sequence similarity 131 member B)
- FBXO9 (F-box protein 9)
- FLJ42627 (uncharacterized LOC645644)
- FOXC2 (forkhead box C2)
- FZD9 (frizzled class receptor 9)
- GMFB (glia maturation factor beta)
- GRN (granulin precursor)
- GTF2H3 (general transcription factor IIH subunit 3)
- HNF4G (hepatocyte nuclear factor 4 gamma)
- HOMER2 (homer scaffold protein 2)
- HSP90B1 (heat shock protein 90 beta family member 1)
- HSPH1 (heat shock protein family H (Hsp110) member 1)
- HYMAI (hydatidiform mole associated and imprinted)
- IGHM (immunoglobulin heavy constant mu)
- IRS4 (insulin receptor substrate 4)
- ISYNA1 (inositol-3-phosphate synthase 1)
- IVD (isovaleryl-CoA dehydrogenase)
- JPT2 (Jupiter microtubule associated homolog 2)
- KIF1C (kinesin family member 1C)
- KLHL21 (kelch like family member 21)
- LAP3 (leucine aminopeptidase 3)
- LDB1 (LIM domain binding 1)
- LIN7A (lin-7 cell polarity scaffold A)
- LMX1B (LIM homeobox transcription factor 1 beta)
- MARS1 (methionyl-tRNA synthetase 1)
- MELK (maternal embryonic leucine zipper kinase)
- MPIG6B (megakaryocyte and platelet inhibitory receptor G6b)
- NKAPD1 (NKAP domain containing 1)
- NPHP4 (nephrocystin 4)
- NR2E3 (nuclear receptor subfamily 2 group E member 3)
- NR4A3 (nuclear receptor subfamily 4 group A member 3)
- NREP (neuronal regeneration related protein)
- OGFRL1 (opioid growth factor receptor like 1)
- OR10H2 (olfactory receptor family 10 subfamily H member 2)
- P4HA2 (prolyl 4-hydroxylase subunit alpha 2)
- PAGR1 (PAXIP1 associated glutamate rich protein 1)
- PHGDH (phosphoglycerate dehydrogenase)
- PKP3 (plakophilin 3)
- PLCE1 (phospholipase C epsilon 1)
- PPP2R2D (protein phosphatase 2 regulatory subunit Bdelta)
- PPP3CA (protein phosphatase 3 catalytic subunit alpha)
- PRCP (prolylcarboxypeptidase)
- PRPF18 (pre-mRNA processing factor 18)
- PTK2B (protein tyrosine kinase 2 beta)
- PVALB (parvalbumin)
- PVR (PVR cell adhesion molecule)
- RAD50 (RAD50 double strand break repair protein)
- RGS9 (regulator of G protein signaling 9)
- RHOV (ras homolog family member V)
- SMC1A (structural maintenance of chromosomes 1A)
- SYNGR3 (synaptogyrin 3)
- TCF20 (transcription factor 20)
- TLCD3A (TLC domain containing 3A)
- UBE2C (ubiquitin conjugating enzyme E2 C)
- UBQLN2 (ubiquilin 2)
- UTP14A (UTP14A small subunit processome component)
- VWA7 (von Willebrand factor A domain containing 7)
- ZNF586 (zinc finger protein 586)

Down-regulated or lower (52):
ACKR1, APPBP2, ARID1A, ARMH3, ASB1, ASMTL, ATG2B, ATP2B1, ATP6V0C, BAHCC1, BEND5, CACNB1, CALD1, CCL5, CHRNG, COPB2, CROCCP3, CTAG2, DAXX, DCAF8, DDR2, DDX3X, EGFR, EHMT1, FXR2,
FXYD6, GCAT, HCN2, HLA-DMA, HLA-DRA, HROB, JADE2, LINC01565, LPGAT1, MAPKAPK2, MYL9, NPRL2, NUS1P3, OXCT1, POP4, PSME2, RECK, RPN1, RUVBL1, SKP1, STAMBP, STAT5B, THNSL1, TP53BP1, ZNF783,
ZNHIT2, ZNHIT6
